Organism: Rattus norvegicus
Source: Enrichr library DrugMatrix
Set type: genes differentially expressed in rat or human cells and tissues after a compound
Resource: https://ntp.niehs.nih.gov/drugmatrix/

Up-regulated or higher (352):
Ppp1r1b, Pbld1, Igfbp5, Cdk19, Ndufs7, Lamtor2, Dio1, Pkd2, Glmp, Gatm, Bex3, Slc6a8, Mtmr2, Sypl1, S100a1, Sdcbp, Myh9, Slc7a7, Trappc1, Prkd3, Ninj1, Pkig, Rpl23, Slc6a18, Ltbp4,
Gnb1, Ctsl, Fcf1, Fth1, Rmdn3, Adi1, Clcn1, Hipk1, C13h1orf115, Pnpla2, Ndufb5, Tns1, Acaa1b, Slc48a1, Ccni, Sumo3, Rnps1, Mrpl43, Serp1, Fst, Thada, Higd2a, Nudt4, Faap24, Wls,
Csrp1, Abtb2, Mbtps1, Gspt1, Mapk8ip1, Lrpap1, Spon1, Sert1, Nlgn2, Atp5f1d, Mgat1, Trpc4ap, Gstp1, Gclc, Atp1b3, Tomm22, Ywhah, Hfe, Nptxr, Ctdsp1, Sars1, Lage3, Vdac2, Copa, Perp,
Id3, Oxa1l, Ddx27, Palm2akap2, Sf3b2, Odc1, Rpl39, Bpgm, Slpi, Abhd14b, Popdc2, Pklr, Mgat3, Abca2, C17h6orf62-ps1, Myadm, Psmd3, Prc1, Tpm4, Tacr1, Chd4, Sfr1, Anxa5, Cipc, Kdelr1,
Papss1, Atp6v1c1, Plekhb2, Banf1, Hcfc1r1, Tmem147, Glul, Snw1, Tubb5, Rps19, Gdi2, Usp5, Glb1, Tmem134, Fundc1, Nme1, Glod5, Fuom, Pgap6, Cndp1, Dusp7, Ubqln4, Plac8, Ermp1, Pcbp1,
Copg1, Tsen34, Furin, Psma4, Larp4b, Cmpk1, Atp6v1c2, Guk1, Cyp2e1, Rere, Wdr83os, Map3k12, Bckdk, Ephx2, Agxt2, Mtch2, Prpsap2, Stmn1, Fat1, Prss8, Rb1, Tmem176a, Snn, Hand1, Sult1c2a,
Trim28, Aadat, Ppp2cb, Gars1, Plod2, Akr7a3, Tagln2, Stard7, Rad23b, Tspan3, Psma1, Ptpa, Tjp1, Acsm2, Mbd3, Rps11, Copb2, Gabarap, Cpt1a, Maf1, Sec22b, Ybx3, Ccdc47, Cycs, Nfib,
Atp1b1, Dapk1, Bgn, Sdhb, Atad1, Rbpms2, Bsg, Eef1b2, Btbd2, Thtpa, Rmnd5a, Ankrd13c, Smpd1, Mllt6, Ezr, Retsat, Pmm2, Fbxw5, Stx7, Pccb, Kiaa1191, Hao2, Nedd4, Maf, Cela1,
Chst10, Gpx2, Mtmr6, Atp6v0e2, Ppp2r1b, Mif, Sptbn1, Tcp1, Wbp2, Ankmy2, Calm3, Pyroxd2, Mrps5, Rpl12, Adss2, Cotl1, Akr1a1, Mgst1, Degs1, Ube2l3, Ivns1abp, Selenop, Tnfsf12, Rps15, Dusp2,
Copz1, Pecr, Nr2f2, Inhbe, Plbd2, Btf3, Tff3, Mecom, Mag, LOC685548, Atp5mc2, Cryab, Pabir1, Epcam, Arf4, Nr0b2, Septin4, Ppp1ca, Lad1, Hmga2, Srsf5, Kansl3, Polr2i, Acss2, Dgkg,
Rbm8a, Krt7, P4hb, Rai14, Spred2, Pfdn1, Ppp1r1a, Spp1, Slc7a9, Efr3a, Ctbp1, Ggh, Canx, Mpp1, Cdh1, Rnf10, Gstt3, Sostdc1, Rpl10a, Rnf5, Wwc2, Ccng1, Pi4ka, Atp6ap2, Zc3h7b,
Npm1, Necap1, Minpp1, Tmem50b, Plau, Cnpy3, Rab11b, Cxxc5, Rrp7a, Gk, Mal2, Slc19a1, Baat, Hadhb, Fbxw11, Rnasek, Rock2, Pck1, Mgll, Ephx1, Coa5, Ppp2ca, Emc3, Ube2z, Rpl6,
Hsd11b2, Timcc, Snx3, Camta2, Map2k1, Emc10, G0s2, Mrpl16, Ubqln1, Hnrnpa1, Hmgn1, Amfr, Rtl8a, Folr1, Clcnka, Slc6a12, Arf5, Kcna2, Ssr2, Itgb1, Arid2, Adora3, Mrfap1, Anp32a, Vps51,
Coprs, Sdhd, Anapc2, LOC120102456, Tpt1, Esd, Anp32e, Taldo1, Atp5mc3, Tubb4b, Vamp2, Isyna1, Cyp51, Hk1, Aldh3a2, RGD1561181, Nnt, Ptgds, Aldh6a1, Micos10, Tram1, Rhoa, Mrps12, Plcg1, Tln1,
Tgm2, Uap1l1

Down-regulated or lower (248):
Abhd14a, Acaa2, Acadl, Acadm, Acat1, Acox1, Acta2, Adhfe1, Ahcy, Alad, Alas2, Amacr, Anpep, Anxa1, Ap2m1, Apcs, Arl2bp, Aspa, Atp2b1, Atp5f1a, Atp5mc1, Atp5mf, Atp5pb, Atp5po, Atp6v1f,
B3galnt1, Babam2, Bag3, Bckdhb, Bdh2, Bkgd, Bri3, Btg2, Bzw1, Calb1, Calml4, Ccn2, Cd63, Cd74, Cdhr5, Cdo1, Ces1c, Chchd3, Cisd1, Cisd3, Clns1a, Clpx, Cltrn, Cmbl, Cnn3,
Comt, Coq3, Cox5a, Cr1l, Crym, Cryz, Ctsh, Cx3cl1, Dao, Dcxr, Ddc, Decr1, Defb1, Dnajc15, Dram2, Echdc2, Eci3, Egf, Enpep, Etnk1, Fah, Fahd2a, Fam120a, Fbp1, Fcgrt,
Fh, Flna, Fmo1, Fos, Fxyd2, G6pc1, Gal, Gamt, Gc, Gchfr, Gclm, Get4, Gnmt, Gpm6a, Gprc5c, Gpx3, Grhpr, Grpel1, Gsta2, Gsta3, Gucy1b2, Haao, Herpud1, Hnrnpm, Hspa5,
Hspa8, Hspe1, Ifrd1, Inmt, Irf2bpl, Itm2c, Ivd, Jtb, Jun, Kdelr2, Khk, Klc4, Klf6, Klk1b3, Kmo, L3hypdh, Lactb2, Lamp1, Laptm4b, Lmcd1, LOC103690178, LOC302085, LOC494529, Lrp2, Ltap1,
Lypla1, Mccc1, Mcrip2, Mdh2, Mpst, Mrpl28, Mrps23, Mrps33, Mrps7, Mtarc2, Mxd4, Nat8f3, Ncbp1, Ndel1, Ndrg1, Ndufa5, Ndufb7, Ndufb8, Nedd8, Nek7, Nfe2l2, Nipsnap1, Nme2, Nomo1, Nudt7,
Osgin1, Pacc1, Pah, Pcca, Pcolce, Pdcd2, Pdia3, Pdzk1ip1, Pfdn5, Pgam1, Pgcka1, Pitpnb, Pmpca, Pnrc1, Polr2g, Pop5, Prdx1, Prdx2, Prodh2, Prph, Psat1, Psma6, Psmb3, Psmc2, Psph,
Ptcd3, Pts, Pttg1ip, Purb, Pxmp2, Rab17, Rab29, Rbis, Rbp1, RGD1564906, RGD1565157, Rida, Rin2, Ripk4, Rpl10, Rpl32, Rpl35a, Rps10, Rps17, Rps20, Rps3a, Rps6, Rps8, Rpsa, Sar1b,
Sat2, Scnm1, Sertad1, Slc22a1, Slc22a12, Slc22a18, Slc22a2, Slc25a25, Slc25a30, Slc3a1, Slc7a12, Slco1a1, Sod1, Spns1, Spp2, Stt3b, Sub1, Tbca, Tfrc, Tgoln2, Thnsl2, Timm10, Timm23, Timm8a1, Tmed10,
Tmed2, Tmem222, Tmem50a, Tmlhe, Trak1, Trappc6a, Tst, Txn1, Txnip, Tyrobp, Umod, Upb1, Uqcrc2, Uqcrh, Urod, Vim, Vps29, Washc3, Xpo7, Xylb, Yrdc, Zfp36, Zfp36l1

Set: Diethanolamine-620 mg/kg in Water-Rat-Kidney-5d
